Organism: Homo sapiens
Source: Harmonizome dataset LINCS L1000 CMAP Signatures of Differentially Expressed Genes for Small Molecules
Set type: small molecule perturbation
Association: gene-small molecule associations by differential expression of gene following small molecule perturbation
Measurement: gene expression by L1000 assay

Increased expression (47):
- TMEM100 (transmembrane protein 100)
- PRAME (PRAME nuclear receptor transcriptional regulator)
- PLAT (plasminogen activator, tissue type)
- FABP1 (fatty acid binding protein 1)
- ALDH5A1 (aldehyde dehydrogenase 5 family member A1)
- DLK1 (delta like non-canonical Notch ligand 1)
- DACH1 (dachshund family transcription factor 1)
- SORD (sorbitol dehydrogenase)
- MAGEA6 (MAGE family member A6)
- ALDH1A1 (aldehyde dehydrogenase 1 family member A1)
- PAWR (pro-apoptotic WT1 regulator)
- PCSK6 (proprotein convertase subtilisin/kexin type 6)
- TSPAN12 (tetraspanin 12)
- CYFIP2 (cytoplasmic FMR1 interacting protein 2)
- TFPI2 (tissue factor pathway inhibitor 2)
- LANCL1 (LanC like glutathione S-transferase 1)
- COL1A2 (collagen type I alpha 2 chain)
- RAMP1 (receptor activity modifying protein 1)
- SERPINE2 (serpin family E member 2)
- CPM (carboxypeptidase M)
- AGR2 (anterior gradient 2, protein disulphide isomerase family member)
- CDH2 (cadherin 2)
- TCF4 (transcription factor 4)
- TSPAN13 (tetraspanin 13)
- CAV1 (caveolin 1)
- NPR3 (natriuretic peptide receptor 3)
- ALDH1A2 (aldehyde dehydrogenase 1 family member A2)
- IGFBP5 (insulin like growth factor binding protein 5)
- DNAJC12 (DnaJ heat shock protein family (Hsp40) member C12)
- LYRM1 (LYR motif containing 1)
- ACTA2 (actin alpha 2, smooth muscle)
- TMSB15A (thymosin beta 15A)
- SEL1L3 (SEL1L family member 3)
- 1060P11.3
- CEACAM6 (CEA cell adhesion molecule 6)
- PEG3 (paternally expressed 3)
- ABCC3 (ATP binding cassette subfamily C member 3)
- CEBPA (CCAAT enhancer binding protein alpha)
- CLIC5 (CLIC family member 5)
- MAGEA3 (MAGE family member A3)
- ST6GAL1 (ST6 beta-galactoside alpha-2,6-sialyltransferase 1)
- MYLK (myosin light chain kinase)
- FHL1 (four and a half LIM domains 1)
- ABCG1 (ATP binding cassette subfamily G member 1)
- CAV2 (caveolin 2)
- COMP (cartilage oligomeric matrix protein)
- JAM3 (junctional adhesion molecule 3)

Decreased expression (69):
ADAMTS1, ADM, ARID4B, ARL4C, BMP4, BTG1, BTG2, CCNF, CCR7, CDC25A, CDK5R1, CEBPB, CITED2, CNOT4, DDIT4, DHRS2, DNAJA3, DNAJB1, DUSP4, DUSP6, EIF5, FN1, FOXC1, FZD7, GADD45A,
GADD45B, H2AX, HES1, IER2, IER3, IER5, JMJD6, JUN, JUNB, KLHL21, KLK5, LRIG1, LTF, MAFF, MCL1, MED17, MID1IP1, MT1E, MYC, NET1, NFIL3, NFKBIA, PDGFA, PLK2, PTPRO,
RHOB, RNASET2, RPP38, S100A8, SERPINB2, SGK1, SLC38A2, SLC43A3, SNAI2, SOX9, SPP1, SPRY2, SRSF6, TACSTD2, TOB1, TUBA4A, ZFAND5, ZFP36L1, ZFP36L2

Gene list: BRD-K79090631_CGP-60474_MDAMB231_3_h_0.04_um
